RPLP1
Homo sapiens, CM4AI KOLF21J CRISPRi Gene Perturbation Atlas, Harmonizome

Up-regulated genes (371):
ABCA1, ABCA2, ABCB9, ABCC11, ACAA1, ACBD4, ACRV1, ACTRT3, ACVR1C, ACY1, ADAM33, ADAM9, ADGRG7, AFP, AGT, AHRR, AHSG, ANAPC2, ANGPTL3, AOC3, AP1G2, APLN, ARHGAP36, ARHGEF37, ARHGEF6,
ASB12, ASPN, ATP2A3, ATP2B2, ATP6V0E2, AVIL, B3GALT4, BAG3, BAMBI, BAZ2B, BFSP1, BHLHA9, BMAL1, BOLA3, BRCA1, BST1, BTLA, C12orf43, C17orf113, C19orf18, C22orf42, C4orf36, C6orf163, CACNA1C, CACNG3,
CAPN14, CAPS, CASKIN1, CASKIN2, CCDC194, CD24, CD7, CDC42BPG, CDKL2, CDKN2AIP, CERCAM, CFAP77, CHODL, CHRNA10, CIDEC, CLCN1, COL22A1, CPLANE2, CSF1, CSPG5, CYP27A1, CYP27B1, DDX60L, DEFB134, DENND2D,
DHRS1, DLEC1, DOCK10, DOK7, DPP10, DPP9, DRD4, DRG2, DSC3, DUS3L, DYDC1, DYDC2, DYNC1I1, E2F2, EIF3J, ENPP2, ENTPD3, ESRRB, ETV7, EYA4, FABP6, FAH, FAM124B, FAM169A, FAM20C,
FAM3A, FAM86B2, FARP1, FBLN5, FBXO48, FIBCD1, FLRT3, FLT4, FMR1NB, FOXL2, FOXQ1, FPGT, FRMPD2, G0S2, G2E3, GABBR2, GABRR1, GDF7, GLIPR2, GLIS2, GLRB, GMPR, GOLGA6L10, GOLGA6L7, GOLGA8H,
GPR12, GPRC5B, GPX3, GRHL1, GRID1, GSDMD, HCLS1, HDAC9, HEMK2, HEPHL1, HIVEP3, HLA-DQA1, HOATZ, HROB, HS3ST2, IFITM2, IGFBP6, IL17RB, IL1B, INPP5J, IPCEF1, ISG15, ITGA1, ITPRID1, ITPRID2,
JAG1, KANK4, KCNJ4, KCTD19, KIF21B, KYNU, LAMA3, LCA5L, LENG1, LPAR6, LRGUK, LRRC37A, LTB, MANSC4, MAP6, MAP7D1, MAPK4, MATCAP1, MDH1B, MED12, MEIS2, MEX3D, MFN2, MGLL, MGST1,
MICOS10-NBL1, MID1, MITF, MORN5, MPND, MRPL53, MS4A4A, MTARC2, MUC16, MYL11, MYO7A, MYOCD, MYOZ1, NABP1, NCOA5, NDNF, NFIX, NKAIN2, NODAL, NOL12, NOXRED1, NPIPA6, NPR2, NT5DC4, NTN5,
NTPCR, NUDT14, NUPR1, NXPE1, OR1F1, OR2A5, OTULIN, P2RY11, PACSIN1, PCDH12, PCDH19, PCDHB14, PCSK1, PCSK2, PCYOX1L, PDGFRL, PGLYRP1, PHF21A, PI15, PITPNM1, PKDCC, PKHD1L1, PKP3, PLAGL1, PLEK2,
PLOD1, PLPPR4, PNMA3, PNMT, PODNL1, POLR2J2, PP2D1, PPARGC1B, PPP1R1B, PPP2R1A, PRODH, PROX1, PRR18, PRR19, PRSS33, PRXL2C, PTGER3, PTPN5, PUS1, QRFPR, RAB11FIP2, RAB33A, RAB3IL1, RAB9A, RASD2,
RASSF5, RBM43, REEP1, RGS2, RGS8, RHBDL2, RIPOR3, RNF112, RNF113A, RP2, RPL13A, RTN4RL1, RUNX3, RXRB, RXYLT1, S100A16, SACK1E, SCARA5, SCN3B, SEC61A2, SERF1B, SERINC1, SHISA4, SIDT2, SLC15A2,
SLC22A2, SLC47A2, SLFN13, SMAD9, SMCO2, SMIM1, SNAI2, SNRNP200, SOAT1, SP2, SP6, SPARCL1, SPATA2, SPATA6L, SPCS3, SPDYE16, SPMIP9, SPTSSA, SRFBP1, STARD8, STOML1, STX19, STX1A, SUMO4, SUN3,
SV2C, SYAP1, SYBU, SYTL3, TAFA1, TAMALIN, TAS2R4, TBC1D8B, TBX15, TCAP, TCL1A, TDP1, TEKTIP1, TESK1, TEX29, TFEB, TGFB3, TM7SF3, TMEM175, TMEM198, TMEM217, TMEM220, TMEM74, TNFRSF6B, TNNC1,
TNS2, TNXB, TOGARAM2, TP53INP2, TPK1, TPTE2, TREH, TRIM3, TRIM38, TRIM52, TRIM65, TRPC7, TSSK6, TTC23L, TULP2, TYK2, UBL3, UCMA, UCP3, UNC45B, UNC5CL, UROS, USH1G, VARS2, VAT1,
VPS16, YIF1B, YIPF7, YJU2, ZBTB35, ZFPM2, ZHX1, ZKSCAN3, ZNF112, ZNF213, ZNF418, ZNF436, ZNF445, ZNF487, ZNF583, ZNF594, ZNF630, ZNF658, ZNF737, ZNF99, ZYG11A
